# PTPN23

Organism: Homo sapiens
Source: Harmonizome dataset CM4AI KOLF21J CRISPRi Gene Perturbation Atlas
Set type: gene perturbation
Association: gene-gene perturbation associations by differential expression of gene A following perturbation of gene B
Measurement: gene expression by RNA-seq

protein tyrosine phosphatase, non-receptor type 23.  (NCBI Entrez Gene Database, 25930)

Increased expression (245):
CHST5, RASSF6, SLC44A4, LY86, PPP1R3A, PRSS33, BOLL, TAL2, SPATA9, MRM1, CD86, C6orf58, ECM1, DUSP15, PFN4, H1-6, LRRC73, UPK1B, STRC, HRG, IRF4, EXTL1, ABCG8, LORICRIN, SCIMP,
LANCL3, SCG2, STK40, TM4SF1, SPDYE6, MUC1, IRF5, IL12RB1, FABP1, UPK3A, PPBP, KLF17, GNLY, LVRN, SGPP2, TMEM100, SPAG8, CHRNA10, PRR22, GSTT2, ACY3, TMC2, SLC39A12, RASSF8, GMCL2,
MEIKIN, LOC124906892, C1orf141, NCKAP1L, ADGB, GPR22, GJB1, DCLRE1B, PTGDR2, ACKR5, ADGRG6, DUSP8, POM121L2, SPATA31C2, SPRR2G, CEACAM8, ABCC12, MYEOV, GPR37L1, HBG2, CLDN16, C3AR1, SPMIP7, DNAAF19, STRIT1,
AGA-DT, CIMAP1B, INSYN1, MINAR2, CPHXL2, CCDC9B, GCSAM, KHDC1L, GSC, EXOC3L1, NPFF, MC1R, MIP, C10orf67, LIX1, ERVFRD-1, NXPE4, GLIPR1L2, NR0B1, UTS2, HTR3C, CNTN3, MOV10L1, ABCB11, ZAR1L,
HAL, ABHD15, BLNK, C9, TEX101, CLCF1, EDN2, MORC1, APOC2, CLEC4G, SCGB1A1, RSPH10B, TSPAN32, MUC17, TEKT1, PPP1R14C, P2RX2, NADSYN1, IER5L, OR13A1, HLA-DQA1, TCP11X2, CPA2, SLC6A13, AQP8,
TIGD3, CNTF, MRLN, HAMP, IL21R, KAZALD1, RSAD2, KCNK3, GOLGA6B, NIPAL4, MYF5, CSTA, ACOX2, SP100, CFAP126, CABP4, GJB6, MEPE, CHRDL2, GALNT5, MAGEC3, EOMES, IRX4, DBH, GOLGA8R,
TPH1, FAM81B, TPRX1, FGF8, IHH, OR52I2, ARHGAP40, C18orf63, LHX2, AKR7A3, NCR3, AGBL4, GSTA2, CD27, LRRC38, CD28, NKX6-1, PTPN22, IGIP, POU4F1, ADCY4, SYNRG, PIWIL2, ATP6V0A4, KCNC3,
PTPRM, FMO2, ATG7, KIAA0930, CNTNAP3B, PRPF18, PIAS3, KCNH4, PDGFRA, CD151, SEC14L4, SMIM3, BCL2L1, PPP1R8, RAB8A, XKR5, PLLP, CTBS, KRABD5, PLEK2, RTBDN, PPM1M, BRINP3, ADAM10, WFS1,
PLAAT3, MCFD2, ARL6IP1, UBXN10, SOX30, PTPRD, SYCP1, DACH1, BCL2L10, RAD21L1, C11orf58, ACYP1, KHNYN, NETO2, GLYR1, EEF1AKMT4, HCST, GSG1, EPSTI1, KCNAB3, CXCL13, NOXA1, PCDHGB6, KLK7, ATAD3C,
SMPDL3A, PRKAA2, SEMA5A, AFF1, MRTFB, FLRT2, PRICKLE3, LAMA1, ZNF658, BIK, PECR, ZNF3, AMZ1, FAHD2B, SHROOM4, BMPR1A, FBXW4, MPPE1, ICA1L, COPS9

Decreased expression (109):
PROKR2, TTC21A, LYG1, SHD, LGR5, LGALS9, MYO1H, KIF1C-AS1, TMC8, MADCAM1, GADL1, SYTL3, PVALEF, HLF, EFHB, CFAP100, CYP2C8, VASP, ASB2, TACR2, ATP2B3, PRRT4, GHRHR, NR1I2, SP140,
PCDHA5, ZNF534, ARL13A, HTR1B, GLRB, SDS, HCLS1, GAGE10, SFTA2, LCNL1, RAD9B, PDZRN3, PARD6A, U2SURP, DUSP28, TMEM256, DGKQ, FOXJ3, WDR59, CCDC148, CLIC1, XPA, CMAS, ZDHHC17, LGALS3BP,
SMCO2, IL6R, HSPB8, TNFRSF1B, CD52, PLXNA4, SULT1C4, H3C10, MAP4K3, IFI6, PFAS, SERF1B, BLOC1S3, CBX4, TMEM236, IMPDH1, HPRT1, SEC31A, DSCAM, BIN1, THRAP3, KATNB1, CLK3, RNF138, CCDC39,
BEX3, ZNF573, PKIA, DOCK9, EMILIN3, PDE2A, NBPF20, YWHAZ, APEH, RPS5, RASGRP1, SMG7, CAMKV, DEDD, TTLL5, CYP1B1, AGO2, TRAM1, GP6, AFF2, IMMP2L, DNAJC25, USP44, MRPL58, UQCRB,
AP5M1, PRXL2C, TSPAN11, ZCRB1, EIF3L, C19orf53, PARK7, URI1, PCIF1
